# BE-82-TS38_10uM

Organism: Homo sapiens
Source: Harmonizome dataset NIBR DRUG-seq U2OS MoA Box Gene Expression Profiles
Set type: drug perturbation
Association: gene-drug perturbation associations by differential expression of gene following drug perturbation
Measurement: gene expression by RNA-seq

Dose=10uM, 4-Chlorodiazepam, Peripheral Benzodiazepine Receptor (PBR) Agonists targeting TSPO (Novartis, 1688)

Increased expression (285):
GAPDH RPS15 COX8A COX6B1 ROMO1 RPS27 RPL28 RPL37A SSR4 S100A2 MT1E MLF2 S100A6 P4HB APEH KRT17 SCAND1 FTL RABAC1 LOC112694756 ATOX1 MVP C12orf57 NDUFA11 NDUFA3
NDUFB10 TIMM17B PHGDH NDUFA13 VPS28 TMEM9 RPS5 HSD17B10 UBB CALR MFGE8 HMGA1 GRN DDIT4 RPL38 AURKAIP1 GSDMD RPLP2 MRC2 GALE NDUFA9 SNRPB PPP1CA MZT2B RPL35A
BLVRB ETFB CST3 SHISA5 MFAP2 SSNA1 PTOV1 SEC61A1 RPL15 NDUFB7 PHPT1 RPL18 LGALS1 SNX8 POLR2L CIB1 TBCB SLC25A6 GPC1 POLR2E NDUFS7 ARL2 SNRPD2 IMPDH2 DOK7
ZNF593 CCNI TAGLN2 LMNA TMEM160 PDLIM4 IKBKG CTSD PFKL RPL18A NDUFC2 PYCR1 EIF3G PAFAH1B3 NF2 FAU BOP1 HCFC1R1 CD81 TMEM132A FAM50A SIGMAR1 SIRT2 TMEM214 BAX
BCAR1 CAVIN1 MAP7D1 SLC3A2 CORO1B MZT2A PSMC3 EIF5AL1 ZNF592 BRAT1 GSN ASL UQCR11 FADS2 PPP2R1A SELENON UBC GDI1 ZNRD2 MYL12B TUFM RNASEH1 TRAP1 ROGDI SLC52A2
EMP3 PRPF8 A1BG TMEM141 FKBP2 NPPC DHX37 DNPH1 ITGA3 IFITM3 ASAH1 SLC39A13 CCND3 ERGIC3 EDF1 PRAF2 DNLZ UQCC3 YIF1A CTU1 OLFML3 MT1X CLPTM1 EEF1A2 ERGIC1
AP2S1 TNIP1 MAP2K2 HSPA4 PLOD1 GRINA EXOSC4 CARHSP1 SDC4 TPM2 FUOM CD151 MYO1E PSMB6 TOMM40 TIMP1 CD320 TUBB MOGS PSMD3 ZYX HYAL2 MT2A PSMB3 FLNA
CSNK1D COMMD4 FES TAGLN PEX14 SPANXB1 PCOLCE C1QL1 AP1M1 TAF10 MRPL52 PGP RNASEH2A UBTD1 RNF145 HS1BP3 UBE2L3 NPDC1 CCT7 PLXNB2 TNNI3 PCSK1N FOXRED2 UBL4A ATP5F1D
UBXN1 PLPP2 KLHDC3 TRAF7 BLOC1S1 GET3 MBOAT7 SHMT2 ISOC2 C19orf33 PRDX5 MICALL1 PHC2 GAMT EGFL7 ZFPL1 FIBCD1 MYDGF TLE5 DBN1 S100A9 TAC4 TSC22D4 MDK SEMA7A
ACTN4 CSRP1 CTSA PDE4A AP2M1 CAPNS1 TMEM109 EPHB3 EIF6 PPP1R9B LGALS3BP POLR2I CLU YDJC RPUSD3 VPS51 BCL7C INTS11 WDR18 THEM6 TWF2 DAPK3 DYNLRB1 ISG15 STOML2
HM13 PTGES2 ECI1 NDUFV3 LAGE3 HDGF HSPB1 AIFM2 NCLN ARF5 BAG6 RUNX1 YIPF2 POLR2F POLDIP3 CCDC85B OBSL1 RNASEK CNFN TRABD INTS1 AAAS GEMIN6 FXYD5 AXL
IL18 SYNGR1 PCSK7 CSNK2B LAMTOR1 ZFPM1 HIGD2A FIS1 MTFP1 CCL4

Decreased expression (335):
TARDBP, PCLAF, YBX1, RPL23, RPS4X, PTMA, RPL3, TMSB4X, RPL14, MTCH1, EEF1A1, RNF7, HNRNPD, LRRC37B, TAF7, ITGAE, GNAS, KTN1, HNRNPA2B1, RPL4, HNRNPA1, RPS8, CDKN3, RPL6, RPL27A,
RRM2, KRT10, FTH1, TPT1, RPL11, DYNLL1, CIAO2A, EEF1D, HSBP1, RXYLT1, RPL10A, FAM168B, CYCS, CCZ1B, COX7C, JTB, GPN1, BEX2, PET117, EIF5, ZNF394, EIF3F, MFF, CHCHD2, COTL1,
HINT1, MELK, TXNL4A, SEPHS1, CALM2, TMPO, PRIM1, TOR1AIP1, RPL23A, FTSJ1, FSTL1, FAM32A, RHOBTB3, EBNA1BP2, C14orf119, TCTA, KIF5B, RAN, PPIF, SLBP, RBM12, ACTG1, NME2, HNRNPAB, PRAME,
NBEAL1, STMN1, UBE2E3, YBX3, PGK1, ATP5PF, NSD2, CENPW, LSM5, SEC61B, C12orf75, ANXA5, DGUOK, IMMT, COX7A2L, PRELID1, VIM, MAGEA4, PCMT1, CYB5A, PPM1G, RPL34, EIF4G2, NSUN2, RPL12,
NLRP2B, ARG2, NCBP2AS2, RPS6, FKBP3, PFN2, CRELD2, SNRPG, MRGBP, SPG21, MAGEA12, CLPTM1L, RPS23, ZNF207, DPH3, RBMXL1, PFDN1, RAB5IF, PPP4R1, BTG3, MCM3, PTS, TADA3, RPS27A, MRPS16,
LAMTOR5, ST13, EIF3M, SPRYD4, STX3, NACA, MAGED1, CDC6, PABPC4, EHBP1, RTF2, DCP1A, C1orf122, OGFRL1, ATXN1L, HOMER2, SMIM13, PSMG2, TPM1, CHCHD1, NAP1L1, NDUFB2, ID1, EIF2B1, XRCC6,
SOX17, BANF1, SVBP, SEPTIN3, MED8, AKR1B1, HMGN2, HDAC2, RPS20, PDCD5, ORMDL1, CMAS, WTAP, MRPS10, NBDY, SOD1, ZC3H15, ARPC2, DAZAP2, AFG3L2, ING1, RNF103-CHMP3, JPT2, MRPL20, HACD3,
AP3M1, NFKBIA, DNPEP, SRP14, YY1, AZIN2, PDS5A, CSDE1, ZCRB1, MTPN, MAGEA8, TLK2, HERC6, GID8, PARP2, MRPL9, NPM1, ATP5PB, NCK2, NUP62, AK5, RPL30, NIN, FHL2, OAT,
RPL7A, UBE2T, USP21, EIF1, GPSM2, RBPJ, GTF3A, PJA1, SRSF9, HAX1, BARD1, MTCH2, TTC39C, ADIPOR1, SMIM12, MRPL46, NMT2, ABCB7, CMTM6, FKBP1C, MUSK, UQCRQ, YWHAQ, LTAP1, PSME4,
CAV1, TCP1, RPL36AL, FAAP24, MRFAP1, STAMBP, LPIN1, NYNRIN, GHITM, KAT14, SUPT20H, SELENOK, ITGB1BP1, MSANTD3, MYO19, CTSC, C11orf98, FXN, CD99, MTHFD2, ALKBH5, GNPTAB, NUMB, SHQ1, PIGW,
LIMS1, MAGEA3, ADNP2, SLC25A43, TFDP1, PSMA1, POLR2B, COPS9, MAEA, BZW2, KIF4A, CENPF, FBL, DPY30, TPST1, SPATS2L, PEA15, SEPTIN7, HPS4, NEIL2, PITPNB, NCOA6, RSL24D1, CCT5, TMEM106C,
SERF1A, BIRC6, NFX1, PLIN2, TP53BP1, SYCP2, VOPP1, VRK2, SLC25A5, ZSCAN29, UBAP2, PHTF2, CTNNA1, RING1, RPL5, UBR5, NOL10, CDK4, NOLC1, ZNF518B, HSCB, TELO2, DCAF12, ZFYVE21, SNX18,
SUMO2, HOXB3, RBFA, KHNYN, FNTA, EI24, PARD6G, TOR1AIP2, CCDC51, TGFB2, SNRPC, HERPUD1, ZNF281, ORC3, ARL8A, DDX27, PPP1R26, RPL26L1, KLK6, SRSF3, SCHIP1, ATP6V0C, RTF1, PSRC1, MPC1,
CDKN2C, MPLKIP, ATP5MC3, MRPS7, ZNF473, FBXW2, INPP5E, RBM3, CPA5, RGS9BP

Link: https://pubchem.ncbi.nlm.nih.gov/compound/1688
